# Antigen-Specific Bystander Epidermal Resident GSE156668 1

Organism: Mus musculus
Source: Enrichr library RNAseq Automatic GEO Signatures Mouse
Set type: genes differentially expressed between conditions of a GEO RNA-seq study

Up-regulated or higher (250):
1810055G02Rik, 4833439L19Rik, 4930550C14Rik, Abat, Ccr10, Acot7, Actg1, Adam9, Afap1l1, Akirin1, Aldh3a2, Anxa2, Anxa7, Arap3, Arhgap25, Armcx3, Arpc5, Arxes2, Atf3, Atp5f1a, Avil, B3glct, B9d1, Bcl2l1, Bcl2l11,
Birc3, Bst2, Cab39l, Carhsp1, Ccdc43, Ccr7, Ccr8, Cct8, Cd101, Cd40, Cd80, Cd9, Cdc25c, Cdkn2b, Chchd4, Chmp4c, Chp1, Cibar1, Cldnd1, Cntn1, Colq, Coprs, Coro1b, Crmp1, Cstf2,
Ctc1, Ctsc, Ctu2, Cxxc5, Cyp51, Cyth2, Dapp1, Dars2, Ddx59, Derl3, Dnajb11, Dnajc10, Dsn1, Dstn, Dus2, E2f6, Ehd3, Elovl5, Epcam, Eps8, Ets2, Fbxo5, Fcgr2b, Fcgrt, Fgd5,
Fhl2, Fibcd1, Fkbp4, Flt3l, G6pdx, Gbe1, Gcnt1, Glipr2, Gm12435, Gm14305, Gm2a, Gm44126, Gm5559, Gm5641, Gpr15, Gramd2b, Grhl1, Grhl3, H2-M3, H2ac11, H2bc23, Hdgf, Hemgn, Hk2, Hmgb3,
Hrh4, Ier3, Ighd, Il12rb2, Ints11, Irf7, Itgax, Itgb1, Jag2, Kazald1, Kcnn4, Klhl6, Ldha, Lrrfip2, Ly6c2, Lzts3, Map2k1, Map2k3, Me2, Mis12, Mlkl, Mpp7, Mr1, Mtap, Mthfd2,
Mtpn, Myadm, Naa40, Nacc2, Napsa, Ncdn, Neto2, Nfe2l2, Nfkbie, Nr1d1, Nrbp1, Nsmce1, Nt5c3b, Nt5e, Nucb1, Otop1, P4ha2, Pacc1, Pacsin2, Pacsin3, Palm, Pard3, Pdia3, Pdp1, Pgghg,
Pgk1, Pglyrp1, Phgdh, Pilrb1, Pja1, Plekha2, Plxnb2, Pnpo, Pold2, Ppp2r2c, Prkar1a, Prnp, Prps2, Prss16, Psme3, Psrc1, Pus7, Rab18, Ramp3, Rasgef1b, Rcbtb2, Reck, Relt, Ret, Rfc5,
Rfwd3, Rgs9, Rhof, Ripk1, Rnf19a, Rpl18-ps2, Rxra, S100a11, Sae1, Samsn1, Scart1, Septin8, Serp2, Serpina3g, Shmt2, Sirt2, Sla2, Slc11a2, Slc25a11, Slc29a1, Slc3a2, Slc7a1, Smim13, Snrpa, Sox5,
Spry4, St6gal1, Stat6, Stt3b, Swap70, Tbc1d2, Tbl2, Tcf7, Tcp11l2, Tdrp, Tmem154, Tmem156, Tmem229b, Tmem43, Tnfaip8, Tnfaip8l2, Tnfrsf18, Tnfrsf19, Tnfrsf23, Tnfrsf26, Tnfsf14, Tnfsf8, Tox, Lcp1, Tpi1,
Trf, Trim35, Trmt6, Trmt61a, Trpm6, Tspan2, Ttbk2, Ttc27, Tubg1, Urb2, Vcl, Vegfd, Vopp1, Vps36, Vrk1, Wdr5, Wls, Xbp1, Xpnpep1, Xtbd1, Ywhah, Zbed6, Zfp157, Zgpat, Zkscan7

Down-regulated or lower (250):
2200002D01Rik, 2510009E07Rik, 2810025M15Rik, AA986860, Abcb9, Abhd14b, Abtb3, AC109138.1, Acbd6, Acrbp, Actn2, Actr3b, Adam19, Adnp, Agpat3, Aldh5a1, Amdhd1, Amph, Apol9a, Arhgef18, Arid1a, Atl1, Atp8a1, Atxn2, B3galt2,
Bcar1, Btg1, Cabin1, Cacna1g, Camk2n1, Carns1, Ccdc136, Ccl3, Ccr1, Cd38, Cdk14, Cdk3, Cdo1, Celsr2, Cep70, Cercam, Cerkl, Chd8, Cnrip1, Col11a2, Cramp1, Csf1, Cstad, Ctla4, Cxcl15,
Dcp1b, Ddx49, Ddx5, Dennd2d, Dmtf1, Dnm1, Dok6, E030030I06Rik, Eif1b, Epb41l5, Fam168a, Fam185a, Fbxo32, Fndc10, Foxp1, Gcn1, Gdf11, Gen1, Ggcx, Gimap1, Gimap3, Gimap5, Gimap8, Gimap9, Gkap1,
Gm10033, Gm10643, GM10717, GM10800, Gm11425, Gm11969, Gm13722, Gm15481, Gm15739, Gm20683, Gm28906, Gm37515, Gm42718, Gm42785, Gm42857, Gm43058, Gm43540, Gm45038, Gm5113, Gm5784, Gm614, Gm6542, Gm8113, Gm9403, Gpr45,
Gpx8, Guca1b, Gvin1, Gxylt1, Gzma, Gzmk, H2bc22, H3c6, Hip1r, Hlx, Hpgds, I0C0044D17Rik, Ica1l, Id2, Iffo1, Ifi203, Ifi213, Ifit1bl2, Ifit3b, Il12a, Il15, Il15ra, Il20rb, Il6st, Ino80d,
Insr, Irf4, Jmjd7, Kcnc1, Elk1, Kcnj13, Klhl3, Kmt2a, Ky, Leng8, Leo1, Lgals4, Lpgat1, Sap25, Lrp6, Lrrk2, Map1a, Map3k1, Map4k5, Marcks, Mast4, Med1, Mef2a, Mgmt, Mgst2,
Mical3, Miso1, Mob3a, Ms4a6c, Msrb3, Mt2, Nipsnap2, Nmnat1, Nol3, Nr2c2, Nudt13, Nudt3, Nudt6, Ogfrl1, Pcf11, Pde4d, Pex12, Pfkfb4, Pik3c2a, Pik3ca, Plcd1, Plcxd2, Pnpla8, Pou6f1, Ppp1r13l,
Prkdc, Prss12, Prxl2c, Ptbp2, Ptprs, Rab36, Rai14, Ralgapa2, Rapgefl1, Rarg, Rbak, Rhbdl2, Rnf24, Sav1, Scai, Scimp, Sdc4, Sdcbp2, Setd2, Aig1, Sgsm3, Sh3bgrl2, Sipa1l1, Slc18a1, Slc18b1,
Slc1a2, Slc23a2, Slc27a3, Slc44a1, Snrnp70, Soat2, Spef1l, Sptssb, Ssbp2, Strbp, Stx3, Supt20, Syne1, Tagap, Tatdn3, Tgfbr3, Tigit, Tjp1, Tlr6, Tmeff2, Tmem161b, Tnn, Tra2a, Trim44, Trim65,
Trip6, Tsc22d2, Ttc3, Ugcg, Unc5a, Unc5c, Usp30, Uvssa, Vangl1, Vmn2r97, Vps8, Washc1, Wdr95, Wscd1, Zc3h11a, Zfp202, Zfp266, Zfp280c, Zfp322a, Zfp433, Zfp457, Zfp488, Zfp59, Zfp599, Znrf3

Study: GSE156668
